# BRD-K10435664

Organism: Homo sapiens
Source: Harmonizome dataset LINCS L1000 CMAP Chemical Perturbation Consensus Signatures
Set type: small molecule perturbation
Association: gene-small molecule associations by differential expression of gene following small molecule perturbation
Measurement: gene expression by L1000 assay

Increased expression (277):
ZNF835, CFL1, CALB2, ADGRA3, MSRA, KCNJ6, TCTN2, TADA2A, SNU13, SNRPA, DENND2D, IFNB1, SLC17A6, RNF126, SCAMP5, PPP1R17, RASL10A, CADM3-AS1, TJAP1, LSR, ZNF787, RNF208, SIGLEC5, GPRC5D, AVPR1B,
GYPC, DIDO1, RPL38, TRAPPC9, ENOSF1, RNASET2, CLN6, POMC, IMPDH1, TMEM151B, ADRM1, ZC3H7B, RTL8C, FCGRT, KRTAP5-8, PSMA7, CFAP70, USH1C, RPRM, SLC8A2, AAMP, MEFV, CACTIN, LHX3, OTUB1,
MBOAT7, SIRT6, PPDPF, MED9, MAST1, GRM2, GFRA4, MBD3, SLC47A1, BAIAP3, ZNF446, IFNA7, SNRPF, DRD5, KLC2, C1orf35, ACVR2B-AS1, DNAAF8, CD5, ATP5F1D, ADTRP, PRKAR1B, DNAJA4, OR1F2P, PCDHGA9,
ADM2, BEST2, TOR4A, OPHN1, HAO2, DLEC1, SERPINB2, TREML2, VILL, SLC5A2, PKP3, CST3, MRPL4, GPR3, SLC7A4, PTMA, DDX27, FAM174C, PFN1, CDC37, GPS1, ATAD3A, TRAF3IP2, DHRS9, KLF2,
RHO, FCER1G, CD33, C11orf21, GPD1, CNN2, RRP9, RANBP3, CCL23, GTPBP3, CAPNS1, CA4, RAD23A, KCNE2, SPINK4, LOXL3, VPS35, PLEKHG6, EDN2, SLC25A10, FSHB, PRR34, CPNE6, SCAND2P, USP13,
THOP1, CASR, SNCB, FRZB, KIR2DL1, OLA1, KLF6, HOXA3, ARHGEF16, BBOX1, NRXN1, IFNA10, CCDC71, ZNF507, COPS6, HPCAL1, PRKACA, PTPA, FLT1, KIR3DL1, KRT76, VARS1, KCNS1, NELFCD, DUS1L,
NOTCH4, MUC2, RUSC2, HCK, PRY, MT1G, KHK, DNASE1L3, ZER1, KIFC3, EPN1, P2RY2, CCND3, CACNG2, TOLLIP, P4HB, NELL1, SERF2, PAK3, PRKAR2A, MOCS3, FAM215A, MYH7B, DSCAM, SPTBN5,
G6PC3, CCHCR1, IL1B, LMTK2, GMEB1, SERPINB10, NDUFA3, SLC52A2, RPLP2, RAB25, EPCAM, CCDC9, VENTX, ATXN7L3B, AVP, CSNK1E, SMAGP, MYO16, SIRAL2, PEX10, EPS8L3, TLR8, SH3BP1, GET1, TTC22,
MS4A12, LIPF, FAM153A, SDF4, TPSG1, MAP2K2, RTF2, SLC5A7, COTL1, IGSF1, BCL11A, FKBP2, INSL5, CBFA2T3, TOMM40, AQP8, KRT10, MT1F, IGFALS, CLC, PPAN, ELAVL2, MS4A3, SCAMP2, CEBPE,
MRGBP, MAPK14, AQP2, RANGAP1, TADA3, BOP1, BRME1, GNG3, EVX1, KCNJ10, CXCR2, DOC2A, TRPM6, NFX1, DENND1C, MXD1, SLC22A13, S100B, SECTM1, CXXC1, H1-10, CXCR5, ARHGDIA, TNPO3, CDT1,
CNTN2, DGKQ, KCNJ4, ZKSCAN3, GDPD2, POTEKP, GGTLC2, POU5F1B, ATP5MC3, PRDX2, GBA3, CDHR2, CNR2, EDEM2, AP2M1, DYSF, ALPL, CCKBR, RALB, TSPAN32, CNNM2, SLC6A3, MS4A2, PRTN3, PARP6,
ACTN4, ARHGAP44

Decreased expression (243):
ADAM12, MN1, ITGAV, VGLL3, HMMR, CDR1, TNFRSF9, OXCT1, SGMS1, ANGEL2, CRNKL1, DNAJC12, RDH11, PIK3R1, SLC30A5, CETN3, MMD, IFI44, PDE10A, AREL1, MINDY2, ZNF112, SULF1, NEK9, STX17,
ODAM, MRE11, AGGF1, GLT8D1, CPD, PCNA, ANKRA2, PCMT1, PTGIS, SLC25A16, BMPR1A, TRIP11, TMEM267, VIPAS39, MRFAP1L1, AVIL, KLHL20, PANK3, PAIP1, FNBP1, NYNRIN, IQSEC1, SLC4A7, LMO7, CCN4,
ZNF410, STK3, CDH11, SRD5A3, FZD3, TMOD1, SACS, HLTF, RPAP3, YTHDF3, SETMAR, ATXN1, ZBED8, EXD2, MAB21L1, MID1, CCDC6, GHR, GOSR1, ZNF318, PIKFYVE, IL15, BLTP3B, TNFAIP3, PIK3C2A,
KDM4D, SAP30, GRAMD2B, RWDD2A, TPST1, PGM3, SC5D, SKI, VPS72, RPS10, ETAA1, TMPRSS2, VPS13B, SLC19A2, AHR, LUM, ALG13, POLG2, PLCB1, ZFYVE26, ZNF334, TOP2B, GOLPH3, APOOL, TAS2R10,
ERH, H2AJ, IL1R1, FKTN, STAM2, ASTN2, PHTF2, TAB2, CYP1B1, DPY19L4, MAVS, ARL6IP5, ARSJ, GNPTAB, TCIM, SOAT1, EPB41L2, DNAJB14, MAP4K5, CYP3A4, RNF19A, METTL18, CROT, VAMP4, PRPS2,
DDX1, PLCB4, ZNF292, TANC2, NDUFA5, FOXN3, ARHGAP12, HP, VAMP7, H2BC15, ARL15, MED14, KIAA0586, RPS18, UPF3B, ELF2, CCN5, PMCH, TWIST1, SCARA3, RAD51AP1, MAP4K3, FMR1, TMEM135, SAR1B,
HMBOX1, NFAT5, BBS7, CPNE3, SLC25A46, DCAF6, LTA, EEA1, ABI1, SUPT7L, FLRT2, ACTL6A, ZNF226, BICD1, GAPVD1, LRCH1, SULT2A1, ADARB1, LIMA1, NHLRC2, HCFC2, ATP7A, RB1CC1, LYPLA1, BBS4,
RAD17, RPGRIP1L, VPS13A, HOXC10, OGT, ARID4B, MED7, ZMYM2, RACGAP1, GGPS1, PPP2R5C, COL16A1, GAS1, ATG2B, KLHDC2, ZNF432, PKD2, PTPN13, VASH2, DSG2, CDKN2A, NXT2, PAM, SLC25A4, STEAP1,
ITSN2, HOMER1, HMGN5, TVP23B, YEATS4, MARCHF6, NEK1, FAM13B, HAND1, MED4, MLH3, MMP13, G3BP1, EXOC6B, GEMIN8, DMXL1, PLA1A, SMAD6, ZBTB1, SGPL1, VPS54, VBP1, ZNF37BP, CAMLG, HOXC6,
P4HA1, SEPHS2, AGMAT, PIEZO2, PLEKHF1, ST6GALNAC5, BCL9, AMACR, SERTAD3, TXNL4B, OSR2, AP5M1, GNRH1, TTK, RASA1, SHOC2, TYMS, ATRX
